# GYKI-52466

Organism: Homo sapiens
Source: Enrichr library LINCS L1000 Chem Pert Consensus Sigs
Set type: genes differentially expressed after treatment with a drug or compound
Resource: https://maayanlab.cloud/sigcom-lincs/#/Download

Up-regulated or higher (249):
AK4, AKAP11, AMZ2, ANKRD46, ANO1, ANXA10, APOBEC3A, ARPP19, ASXL2, ATP5MC3, ATP5PD, ATP5PF, ATP6V1G1, AUH, AUTS2, BET1, BPHL, C1QA, C1QB, CA8, CALML3, CAPN3, CASP2, CBR3, CD14,
CD40, CFAP20, CHST1, CIB1, CLIC4, CNPY2, COA1, COL11A1, COL1A2, COL21A1, COL3A1, COL5A2, COMMD10, COPS7A, COQ9, COX7B, COXFA4L2, CP, CRCT1, CRNN, CRYZ, CSTB, CYP3A5, DAAM2, DCPH1,
DDX42, DLD, DLK1, DMAC2L, DMXL2, DNAJA1, DNAJA3, DNAJB1, DNAJB4, DSC2, DYNLL1, EIF5A, ELANE, ELP1, EMC2, ENC1, ETNPPL, EXOSC8, FAM162A, FGFR3, FIS1, FKBP11, FKBP14, FN3KRP, FOXG1,
G6PC3, GINS1, GINS2, GPM6B, GPR88, GRHL2, GRHPR, GSTA1, GSTO1, GTSE1, GUCY1A1, HAT1, HDDC2, HILPDA, HMGN3, HOXC10, HOXC6, HSPH1, HTRA1, IDH2, IFI44, IFI6, IFT25, IGLL1, IMP3,
IPO13, IPO7, ITGB3BP, IVNS1ABP, JMJD6, KIF14, KLK12, KLK13, KRT13, KRT14, LAMB1, LBP, LONP2, MAGEA12, MAGEA3, MAGEA6, MAL, MB, MBD2, MCF2L, MCL1, MECOM, MEIS2, MN1, MPHOSPH8,
MREG, MRPL17, MRPL39, MRPL57, MRPS31, MRPS7, MSRB2, MT1X, MTHFD1, MTUS1, MXRA7, MYH10, MYOC, N4BP2L2, NDUFA6, NDUFA8, NDUFB5, NFIB, NGRN, NHERF1, NIT1, NMRK1, NPTX2, NPY1R, NRN1,
NUBPL, NUP85, OAS3, OXLD1, PBK, PCID2, PCLAF, PCNA, PDE10A, PDZK1, PEX3, PFKFB3, PFKP, PFN2, PHLDA1, PITX1, PLEKHM1, PLK1, POLE3, POLR2K, POLR3K, PON2, POP5, POP7, PPIF,
PPP1R1A, PPP1R3C, PRAME, PROM1, PRPF4, PSCA, PSMC2, PSMD11, PSME2, RAB20, RAB40B, RAP2A, RBM34, RCN2, REEP5, RFC3, RGCC, RHCG, RIDA, RNF34, RPA3, RRM2, S100A8, S100A9, SAP30,
SEC14L1, SELENOP, SELENOT, SERPINA1, SERPINB1, SERPINB3, SERPINB4, SHB, SHCBP1, SIK1, SLC1A1, SLC27A3, SLC2A5, SLC31A1, SLC39A6, SLPI, SNRNP25, SNX10, SNX7, SOBP, SPRR2B, SPRR3, STUB1, SUCLA2, TBC1D2B,
TEFM, TF, TFAP2C, TFF1, TGDS, TMEM14A, TMPRSS11D, TNS3, TOB1, TOMM22, TRIM14, TRPS1, TWIST1, UFM1, UQCRC2, VAMP8, VDAC1, VNN1, VPS72, VSIG4, XPNPEP1, ZC3H13, ZFHX4, ZNF395

Down-regulated or lower (240):
ABCA8, ABL1, ACKR1, ACOT9, ACSL5, ACTC1, ADAMTS1, ADRB2, AGT, AKAP12, AKAP8L, AKR1B1, ALCAM, ALDH1A2, ALDH1A3, ANKRD28, ANOS1, ANXA1, ANXA5, APLP2, ARHGAP29, ASNS, ASRGL1, ATF3, ATP1B3,
ATP2B4, ATP8A1, AXL, BACH2, BAG2, BDKRB1, BMP2, BRD4, BSG, C1S, CAB39, CCN1, CCN2, CCNI, CD36, CD55, CDC42EP3, CDCP1, CDH6, CDKN1C, CEBPG, CELF2, CEMIP, CEP57, CHAC1,
CHD7, CHFR, CLU, CNPY3, COLEC12, CPD, CPEB1, CRISPLD2, CTH, CTNNAL1, CTSZ, CXADR, CXCL1, CXCL8, CYB5R2, CYP1B1, DCN, DHRS3, DKK1, DNMBP, DUSP5, EDEM1, EGF, ELK3, ELOVL4,
EMP1, EMX2, EPB41L3, EPHA2, EPS8, ESYT1, F2RL1, FABP5, FAM3C, FAR2, FAS, FEZ1, FLG, FLNC, FLRT3, FOSL1, FOXN3, FSD1, FST, GALC, GATA6, GBE1, GDF15, GLB1L2, GNG11,
GOLGA8A, GPA33, GPX4, HDAC9, HERC5, HLA-B, HMGA1, HMOX1, HOMER3, HS2ST1, HTATIP2, IER3, IFT57, IGFBP6, IKZF1, IL1R1, INHBA, ITGA6, JMJD1C, JUND, KCTD12, KLF11, KLF7, KRT7, KRT8,
LAMP3, LAMP5, LBH, LGALS1, LGALS3, LGR5, LIF, LIPG, LSM5, MAN2A1, MARCKSL1, MCOLN1, MEX3D, MFAP5, MICAL2, MKNK2, MMP7, MOSPD1, MXRA5, MYL4, MYO1B, MYO6, NAV3, NCAM1, NEFH,
NELL2, NEO1, NINJ2, NPC2, NRCAM, NT5E, NUPR1, PAK1, PARP8, PBX3, PDGFC, PENK, PER3, PID1, PLAC8, PLAU, PLBD1, PLIN2, PNKP, POLR2I, PRKAR2B, PSAT1, PSG5, PTGES, PTN,
PTX3, RBP1, RELB, RELN, REXO2, RNF43, RORA, RPS6KA2, RUBCNL, RUFY3, S100A10, S100A6, SATB2, SC5D, SCGB1D2, SCGB2A2, SEL1L3, SERPINE2, SFRP4, SH3BGRL3, SLC11A2, SLC26A3, SLC3A2, SLC7A11, SLCO3A1,
SPATS2L, SPINT2, SPOCK1, SRPX, SST, ST6GAL1, STMN2, STX3, SYNJ2, TAGLN, TAPBP, TCIM, TEK, TFPI2, TGFA, TGFBR2, TGFBR3, TGM2, THAP12, THBD, TLE1, TMC5, TMEM43, TMSB15A, TNFAIP3,
TNFAIP8, TPP1, TRPM4, TSPAN7, UCHL1, UGT2B28, VEGFC, VIM, WFDC2, XK, XPOT, YBX3, ZBTB18, ZFPM2, ZNF532
